Gene list: ulcerative colitis DOID-8577 human GSE11223 sample 591
Species: Homo sapiens
Database: Enrichr library Disease Perturbations from GEO
Study: GSE11223
Set type: genes differentially expressed in disease samples or models against controls
Resource: http://www.ncbi.nlm.nih.gov/geo/

Up-regulated or higher (302):
ABHD16B, ADCY4, ADGRE2, ADGRF1, AFDN-DT, AFP, AGR3, AHSA2P, AHSG, ALB, ALDOB, ALG10B, AMOTL2, AMPD3, AMY1C, ANG, ANGPTL5, ANKRD36C, ANOS1, APOB, APP, AQP9, ARL6IP6, ARSJ, ASRGL1,
ATOH1, ATP13A4, BCL2A1, BHLHE41, BLK, BTC, BTN3A1, BTN3A3, C12orf60, C17orf58, C1orf216, C3, C3orf70, C4BPA, C9orf43, C9orf50, CALHM6, CBX8, CCDC144BP, CCDC170, CCDC24, CCDC88B, CCL11, CCN1, CCNO,
CD177, CD19, CD3D, CD52, CD69, CD74, CDK13, CENPL, CFAP144P1, CFAP97D1, CFB, CMAHP, CMTM1, COX6A2, CRIP1, CSAD, CSTA, CTSG, CXCL1, CXCL8, CXCR4, CXCR5, CYAT1, CYP2C19, DACT2,
DAPL1, DAPP1, DCLRE1B, DDX3Y, DEPP1, DHRS7C, DICER1, DKK1, DLGAP1-AS2, DNAJC12, DOK7, DPP3, DRD4, EGR1, EIF1AY, EMILIN2, FAAH2, FABP6, FCRL5, FDCSP, FERD3L, FERMT3, FGF22, FGFR2, FKBP10,
FLRT3, FMOD, FMR1NB, FNTA, FOXB1, G0S2, GAGE3, GAS5, GATM, GBP4, GCG, GDF15, GNAT1, GNLY, GPR183, GRAPL, GUCY1A1, HBG1, HCN2, HEPACAM2, HES5, HGD, HLA-DRB1, HLA-DRB3, HLA-DRB4,
HLA-DRB5, HOXA11-AS, HOXA13, HP, IFI16, IFI27L2, IFIT2, IFITM2, IGHG4, IGHV3-48, IGKV1D-13, IGKV3-20, IL17RD, IL1B, IL3RA, IL7, INPP5D, IQCN, IRX3, ITGB8, ITLN2, ITM2B, KCNJ13, KCNJ4, KIZ,
KRTAP1-1, LCN2, LEFTY1, LEPROT, LIMK1, LINC00261, LINC00926, LINC01315, LINC01480, LINC01588, LOC100131564, LOC100132147, LOC100507022, LOC101929680, LOC389332, LOC389831, LOC440461, LOC730102, LRIG3, LTB, LY75, LYPLAL1, LYZ, MAB21L2, MCOLN2,
MIR4453HG, MLH3, MMP3, MYB, MYOM3, MYRF-AS1, NAA20, NCKAP1, NFYC-AS1, NOL3, NOXO1, NPY1R, NQO1, NR4A1, NRAP, NRSN2, NRTN, NUP205, NXPE1, NXPE2, OR51E2, OTUD7A, P2RY8, PCDH17, PCDH20,
PCDHA8, PDCL2, PDZK1IP1, PER2, PEX6, PITX1, PLCB4, PLCE1-AS2, PLEK, PMCHL1, PNMA6A, PODXL, POLH, POU2AF1, POU4F3, PPP1R36, PPP1R3E, PSD, PSMB9, PSPH, PTGDS, PTK2B, PTPRN2, RAB33B, RASD1,
RGS1, RGS22, RHBDF2, RIPOR2, RNF152, RPS4Y1, RRN3P1, RSBN1, RSPO3, SAMD10, SAMD12, SAMD9L, SCGB2A1, SDR16C5, SEC31B, SELENOP, SEMA5A, SERTAD4, SI, SIRAL2, SIX3, SLC17A1, SLC28A2, SLC31A2, SLC45A3,
SLC60A1, SNHG32, SOD3, SPANXD, SPTSSB, SRRM3, SSPN, ST3GAL4, ST6GALNAC6, STK31, SULF1, SYTL1, TAF1D, TARBP1, TC2N, TCERG1L, TGM4, TMED10P1, TMED9, TMEM154, TMEM268, TMSB4X, TPSB2, TRAPPC4, TRBV5-4,
TRIM22, TRIM74, TSGA10, TSGA13, TXLNGY, TYRP1, UBD, UGT2B10, UGT2B11, UGT2B15, UGT2B17, UGT2B28, UGT2B7, VHRT, VMP1, WASHC1, WASIR2, ZBTB12, ZCCHC13, ZG16B, ZNF266, ZNF345, ZNF354A, ZNF573, ZNF721,
ZNF83, ZSCAN10

Down-regulated or lower (298):
C1orf115 SLC3A1 STEAP4 H4C2 APTX RSAD2 KRT8P41 GCNT2 GSTA1 SUPT3H UGDH NEURL3 HMGCS1 AQP11 TRIM15 CAMP ZNF484 HPGDS RDH5 SLC51A TSPAN15 SLC25A33 CGN PSMD13 THOC1
NETO2 STARD8 GADD45B PLAT C5orf34 SYNJ2BP MKI67 CENPA KCNJ3 EDNRA RAB8A ME1 FXR2 MAP3K13 ACSBG1 KCNMB4 GPATCH1 ZNF257 SLC39A7 PROSER2 ZNF70 ATP6V1E1 IFNLR1 TRAPPC3L ERLN
CFI DPP10-AS1 GSTA5 SALL1 FABP3 ACTG2 SHD EPHA6 ARRDC4 LGALS3 PAK1 LYPD8 SDR42E1 CCND2 GCNT3 WDR1 HSP90AA1 PFKP SMOC1 GRAMD1A CBLC ABCG2 SMPD1 MMP16 TMEM141
TMEM81 C7orf25 TBX2 ZYG11A FGF14-AS2 KIF14 MISO1 CCL23 CCDC87 P3H2 PLIN3 MMP12 PIP5K1B AP1AR OASL ZNF669 SURF4 FAM27E3 H4C3 SQSTM1 LIN28A IPO8 EPB41L2 CLDN23 TNFRSF12A
GRPEL1 PODXL2 HAS3 FLNC GJB2 C22orf23 NLRP2 HINT3 PNP ABHD17B ATP1A1-AS1 SLC37A2 DCDC1 MYOM2 LGALS2 SLC25A5-AS1 GSTA2 CAB39L FRMD5 EPS8 MYH10 MAD2L1BP SLC23A1 LRRN1 KIF1B
DGKG SLC20A1 FSCN1 RNF150 CTNND2 TAF1L ELMOD1 H3C14 DNM3OS MAP2K2 ARHGAP36 CTCFL C6orf120 GNPDA1 MICOS10P1 GDPD3 SLC6A4 MGAT5B SNAI1 AGMAT NUCLEOLIN HEYL TMPRSS2 MIP DRD5
CDKN1C ABCB1 LPL NR0B1 RAB3B KLF8 UQCRQ TRAF3IP2 MARCHF4 ARSL LOC100128398 LIN7A SAPCD2 HCFC1 SPINT1 NR1I2 MMACHC SPAM1 NBEAL1 XIST CNN1 KCTD20 THOP1 PYGO1 PRPH2
TBL3 GPRC5A GHR CMTM2 OAS1 LOC101927446 ZNF608 IGF2BP1 FAM3B CHD3 SLC22A5 BMAL2 RIGI CDCA5 ITPRID2 EPB41L3 SMIM20 UNG FAM167A PTPRR ANPEP EGFL6 CACNB4 RBAK SACK1D
PTGS1 CELA3B YARS1 H4C13 PLIN2 GPR37 SPTBN1 THOC5 LOC728705 ZNF641 PCSK9 BRI3BP LOC100506548 PLPPR3 MOCS1 PRMT3 SPAG9 MIF H1-5 NT5C2 C8G ETNK1 CRAMP1 MTFR2 PDP2
PTCHD1 RAB6A S100A16 TGFA IL6R SBNO2 STRN3 ACAD11 ACTL8 ACO2 RASSF9 FBXO32 HSD3B1 MRPL44 MAGEA4 ERAP2 CARMN DDT LOC389906 OCLN OVOL1 MARVELD3 DUSP5 LINC01120 SECISBP2L
IGF2R GADD45A JAKMIP2 ANO5 PHEX FAM187A KRT33A CMYA5 ZNF483 CHCHD10 LOC100126784 VEPH1 TCF19 PHLPP1 SLITRK6 RSPO2 UTP20 HSD17B2 SOX5 TADA2B CNTNAP2 OGDHL MC1R NR1H4 KBTBD6
KRABD1 PRAP1 ROPN1B SLC25A41 ARG2 WDFY3 SMTNL2 TBCC MGAT5 UPP1 AS3MT SYNM CLCA4 SGK1 CTNNA1 RALB PGBD1 S100A7A PNPLA3 NANOS1 KRT19 CCDC187 HSPB3
